Megestrol_NCI-H1573
Homo sapiens, Harmonizome dataset Tahoe Therapeutics Tahoe 100M Perturbation Atlas

Megestrol perturbation in NCI-H1573 cell line (Tahoe Therapeutics)

Set type: drug perturbation
Association: gene-drug perturbation associations by differential expression of gene following drug perturbation
Measurement: gene expression by RNA-seq

Increased expression (100):
MT2A PDE4D AKAP12 SLTM LAMA4 CES1 FTH1 HSP90AA1 MKI67 ATP11A DSPP GAPDH GRAMD1B TANC2 SACK1A SEMA3C ELL2 S100P FAM13A NAMPT PM20D1 ATP1A4 HSPA8 TOP1 CEMIP
MYH9 DOCK5 SRRM2 GBE1 RPS3 PDIA3 RPS12 BCAR3 RPS2 BNIP3L NFAT5 FNDC3A HNRNPU CYP24A1 RPS6 HSPD1 CDCP1 SIK3 ROBO1 GCLC NFKB1 MAP4K4 SPTBN1 ITGA2 AREG
DNAJC1 PAPOLA B3GNT5 PABPC1 EEF2 SCEL POTEF MSN THSD4 RUNX1 TPM3 HSP90AB1 MACF1 NTSR1 DYNC1H1 FBXL5 RNF145 ANKRD11 KTN1 TMTC2 PKM CSNK1A1 ANXA1 MCL1 FAT1
SYAP1 LANCL2 APLP2 WWOX DNAJC3 EGFR INTS6 SMYD3 CEP350 EIF4G1 GPHN LRP12 DNAJC5 MLKL ERRFI1 MBNL1 HUWE1 VMP1 FRY WDPCP PYGL NCKAP1 AGO2 DNER RNF149

Decreased expression (100):
ERO1A TMSB10 ASPH CEACAM6 LAMC2 LMO7 TPT1 IGFBP5 H1-0 ZMYND8 KRT18 CAV1 ANKRD12 S100A10 LAMB3 HERC4 CEACAM5 ACTG1 AHNAK GNPDA1 S100A6 STC1 LOC112694756 RAB27B FNDC3B
MYL12A PTPRM IFI6 DDX17 LRP1B KRT8 AGAP1 KRT7 TXNRD1 SLC38A1 PARP14 ATP1B1 PTGS2 NDRG1 CCND1 KRT19 AKR1C1 RPL35A ACSL3 CD163L1 SCD RPS24 CST3 HLA-B B2M
HDLBP RICTOR TNS3 GNAS PATJ IER3 SDC4 GNB1 ZBTB20 SEMA4B NCOA7 MYO1D RPL34 MYL12B DSCAM PERP WSB1 FTL BTG1 TMEM165 MGAT4C LIMCH1 JAK1 NPAS2 CIB1
ARPC1B CTNND1 EGR1 TRIM56 BMP7 KDM3A SMIM31 GULP1 NABP1 PTMA ARPC2 NPTX1 CTSL TRIO SERF2 NT5C2 GM2A MAP3K5 LPP BRIP1 RNF213 MIDN ANKLE2 RAB1A FOXP1
